Organism: Homo sapiens
Source: Enrichr library RNAseq Automatic GEO Signatures Human
Set type: genes differentially expressed between conditions of a GEO RNA-seq study

Up-regulated or higher (250):
ATG4A, FAM117A, SRXN1, WDR12, PRKD2, CFL2, ZNF397, OTUD7B, GNAL, KLHL12, PCYT2, ZSCAN32, NOP2, PWWP2B, GFER, FAM86B3P, HSPD1, ZNF440, AL354822.1, LTB4R2, ACAP3, CABYR, EME2, DNHD1, MAP2K4,
PNPLA7, XPC, SPRING1, DNAJB6, RPAIN, MRM2, ZSCAN2, PTGES3, TUFT1, NEU3, UPF1, RCHY1, NKRF, METTL2A, PARD6A, NR6A1, UMPS, WDR31, GATC, LSS, WASHC2A, GAK, NEU1, PLA2G4C, ILDR2,
DDX55, HSPA1B, PLK2, LYSET, HINFP, H2AC19, MRPS30, MSANTD1, CCDC28A, ZNF165, GKAP1, ANKRD1, SMG1P4, AC097374.2, MAPKAP1, LRPPRC, UIMC1, KLHDC7A, CENATAC, C20orf96, NRG1, TBL3, POLDIP3, IKBKG, KCNJ8,
ZNF563, MDM2, AKR1C1, MICALL2, HERC5, DNTTIP2, INPP5K, R3HCC1L, RPS6KL1, SLC13A4, ARMC7, KCNJ14, RP11-213G2.3, SLC15A2, MTHFR, H2BC8, UNKL, NEURL4, AIFM2, MLXIPL, CASP8, DHRS11, SLC12A7, ZFYVE19, ZFYVE1,
MORC2, DNAJB1, TRIM16L, MIEF1, KDM2A, PLEKHH1, SLC4A1AP, PLCD3, TSR1, SRP68, NPIPB4, RP5-864K19.6, NUDCD1, SLC22A20P, SLC22A5, WNK2, ZMIZ2, CEL, ZNF542P, WASHC2C, MUC20, TATDN2, DNAJA1, DOT1L, MAP3K14,
TCEANC2, UFD1, NLRC4, AFG3L1P, CCDC88C, C15orf40, CARD14, CCDC93, CDIP1, SAMM50, MROH6, CDAN1, HKDC1, SYMPK, RP11-33O4.2, SLC48A1, EXOSC2, RP11-288H12.3, GPAT3, DNA2, ZBTB44, TFE3, MERTK, ZBTB40, NPPB,
TMEM192, CLCN2, CYLD, TYW3, CHCHD4, SERPINE3, USP6, HIP1R, NAALAD2, RRP8, BANP, MBD6, PAIP2B, PLRG1, LLPH, SIRT6, ADGB, TTC34, TSPAN33, SPATA18, RRN3, DAGLB, GABARAPL1, ADAMTS17, TOX4,
DHX34, ATOH8, CLN3, TXNL1, SBDS, SESN1, EIF5, NEFM, DPF2, ATG2A, CASP9, CTD-2583A14.11, IL3RA, TAF3, TEAD4, RPAP1, GADD45A, RTL5, RPUSD4, OSGIN1, FLCN, UBALD1, ABHD8, ZNF141, SQSTM1,
RMND1, RNF166, ADRA2C, WIPF3, UBOX5, GPBP1L1, ZNF337, IFIH1, IRGQ, HSPA8, FKBP4, DCUN1D2, SRRD, HSPB8, PCID2, TFAM, SMCR8, RNF214, ZNF525, ZNF470, NPIPB5, GNPDA1, CFAP298, TP53INP2, SPATA21,
CA14, FNBP1, LTAP1, FNDC5, ZNF625, CTNS, NPIPA5, RNF114, STX3, MKRN1, CDK11A, HMBOX1, MTNAP1, AMIGO1, ICOSLG, ARL14EP, EZR, PHF14, PPID, HSPA1A, DONSON, ATF3, DNAJC11, WDR3, CASZ1

Down-regulated or lower (250):
AADAC, ABLIM2, ACSL4, ACSL5, ACTA2, ADAMTS4, ADAMTS7, ADAMTSL4, ADCY3, AGTR1, AIG1, AL034550.1, ALCAM, ANLN, ANXA1, ANXA13, APCS, APMAP, APOC3, ARHGAP11A, ARHGAP23, ARHGEF40, ATP6V1G2-DDX39B, B3GNT3, B3GNT9,
BICC1, BMAL2, BMERB1, BNC2, BTBD6, C12orf75, C2CD4A, CALM1, CAV1, CD44, CD58, CDH5, CDK2AP1, CEP55, CFHR1, CHRNE, CHST15, CHST3, CKAP4, CLDN2, CLIC4, CLIP2, CNOT12, COL1A1, COL1A2,
COL3A1, COL4A1, COL4A2, COL5A1, COL5A2, COL6A2, COL6A3, COL7A1, COLGALT1, CPE, CPQ, CRIP2, CTBS, CTSC, CUX1, CXCL12, CXXC5, DASS-161H22.6, DCBLD2, DCHS1, DDIT4, DDR1, DIXDC1, DKK3, DMTN,
DNAJC22, DSE, DUOX2, DUSP6, DYRK4, ECM1, ECM2, EGR1, EHD2, ELFN2, EMP3, EPHB2, F3, FAM156B, FBLN1, FBN1, FERMT2, FGFR3, FIBIN, FKBP9, FN1, FSCN1, FURIN, FXYD5, G0S2,
GALNT1, GASK1B, GFPT2, GLP2R, GNAZ, GPC1, GPX7, H1-10, HHEX, HJURP, HJV, HTRA1, HTRA3, IFITM3, IFNGR2, IFT70B, IGF2, IGFBP5, IL1R1, INHBE, ISX, ITGA3, ITGB1, ITGB4, ITGB5,
ITPRIP, JAK3, JUNB, KCNQ3, KDELR3, KIRREL1, LAMB1, LBH, LFNG, LIMD2, LMF2, LMO4, LOXL2, LOXL4, LPCAT4, LTB, LTBP1, LTBP2, MAGED4B, MAGEH1, MARVELD1, MCM10, MICAL2, MID1IP1, MMP1,
MYO7B, NAV1, NFKBIZ, NIBAN2, NLGN4Y, NME4, NRXN3, NSUN6, NUAK1, OIT3, P3H1, PALM, PAPPA, PCDH1, PDGFA, PDGFRB, PDLIM7, PFKFB3, PFKP, PGF, PHLDA1, PKDCC, PLAT, PLAU, PLGLB1,
PLIN3, PLOD1, PLOD2, PLPP6, PLSCR4, PLXND1, PMEPA1, PON2, PPDPF, PRKD1, PRSS23, PSRC1, PTK7, PXDN, RABGAP1L, RAI14, RASD1, RBMS3, RECK, RGS17, RGS3, RP11-438J1.1, SERPINA1, SERPINA12, SERPINA7,
SERPINE1, SERPINH1, SH3BGRL3, SH3PXD2B, SH3TC1, SLC16A3, SLC22A25, SLC27A3, SMCO4, SNX10, SOCS1, SOCS3, SORT1, SOWAHC, SPARC, SPCS3, SPP1, SSBP4, SSR1, ST6GALNAC6, STING1, STK38L, SULT1B1, SYT12, TAGLN,
TBXA2R, TGFB1I1, THSD7A, TIPE3, TMC6, TMEM263, TMPO, TMX4, TNFAIP8, TNFSF11, TNFSF15, TPST1, TRIB2, TRIP13, TRPC1, TUBB3, TVP23C, TXNDC15, UBASH3B, UBE2C, VASN, VPS54, WDR72, YPEL2, ZC3H12A

Set: Crispr-Based Screen Kat7 Driver GSE124197 7
Study: GSE124197
